Organism: Homo sapiens
Source: Harmonizome dataset Carcinogenome Chemical Perturbation Carcinogenicity Signatures
Set type: small molecule perturbation
Association: gene-small molecule perturbation associations by differential expression of gene following small molecule perturbation
Measurement: gene expression by L1000 assay

Increased expression (20):
PPP1R13B, SYNE2, AGL, PKN1, CEBPD, CLNS1A, EMSY, AAMDC, MAGEF1, AXIN1, SNX11, DNASE1L3, MFSD6, RSF1, LY75-CD302, FDXR, ARFGEF1, NARS2, RRS1, CADM1

Decreased expression (11):
SLC35F2 TARBP1 HMG20B NRIP1 RGS2 PSIP1 VDAC1 CIAPIN1 IFRD2 SIGMAR1 MTERF3

Gene set: CRCGN015_MCF10A.WT.HP_24H:K23
tris(2-chloroethyl) phosphate 33.43 um perturbation at 24 h in MCF10A.WT.HP (Carcinogenome)
